Organism: Homo sapiens
Source: Harmonizome dataset Tahoe Therapeutics Tahoe 100M Perturbation Atlas
Set type: drug perturbation
Association: gene-drug perturbation associations by differential expression of gene following drug perturbation
Measurement: gene expression by RNA-seq

Increased expression (100):
MEST, EEF2, HSP90AB1, VEGFA, DSCAM, SFTPA2, EEF1A1, OGA, KDM6A, NFAT5, FTH1, SQSTM1, HNRNPA2B1, SIK3, ZNF608, KDM2A, QKI, HIVEP2, EIF4G2, NFKB2, ERBIN, SPPL3, FN1, SPTAN1, UBR5,
ZNF292, SPTBN1, LOC112694756, WNK1, ELF2, APP, NPM1, DDIT4, MED13, KMT2E, PRPF8, CAMTA1, MED13L, HOXA3, ZNF516, ADM, PABPC1, SKIL, TRIP12, CTNNA1, APLP2, DBN1, MARK3, WAC, ITGAV,
PIK3R1, ARRDC3, ELOVL5, PDS5B, PCBP2, ANKRD12, ZFAND3, VMP1, EIF5, SMAD3, NCOR1, PTEN, YWHAG, RPS18, FLNA, SCAF11, GSK3B, SFPQ, ITSN2, YAP1, LCOR, SRRM2, ILRUN, TBL1XR1, FBXL20,
GOLGB1, SMAP1, TBC1D5, AGO3, ARID1B, KMT2C, KMT2A, RHEB, STAT3, DST, PKM, HNRNPA1, NFYA, KIDINS220, IRF1, BNIP3, SPAG9, PPP4R2, DYRK1A, EGLN1, TNKS, ARIH1, CTBP2, SUCO, MAP2K4

Decreased expression (100):
CADM2 PRKG1 PEG10 VIM MGP B3GALT1 COL1A2 RPS8 TPT1 IMMP2L TPK1 TMSB10 RPLP1 RPS6 RPL35A RPS24 HMGA2 SCD WSB1 RPLP2 PTMA RPL31 ACTG1 RPL34 RPL23
NBEA TSHZ2 RPL37A MT2A RPS25 ARL6IP1 MSRB3 MTHFD1L RPL26 RANBP17 RPL30 KPNB1 RPS14 RPL5 RPL37 RPL38 RPL19 RPS12 RBM25 RPS23 RSU1 TPM4 RPS11 RPLP0 RHOBTB3
RACK1 RPL12 RPS27A RPS29 LINGO2 MTDH DEK VCL UQCRB REEP3 APBB2 RPS21 RPL36 RPL28 FGFR1 EIF5B RPS5 DLG1 RPS13 CLMP TRIO ATP11A TRIM9 RPL11 RPS19
RPL27A RPL9 SEPTIN11 TEAD1 TIMP1 SOBP MARCHF6 TBCA NUCKS1 SUPT3H SERBP1 MMP16 RPS10 S100A9 RPS16 SLC38A2 DENND1A RSL1D1 KAZN HSPA5 ZMYND8 KIF26B E2F3 NACA RPL7A

Gene list: Oleic acid_AN3 CA
Oleic acid perturbation in AN3 CA cell line (Tahoe Therapeutics)
